Organism: Homo sapiens
Source: CM4AI KOLF21J CRISPRi Gene Perturbation Atlas, Harmonizome

Up-regulated genes (230):
CRHR1, XCR1, MED6, HSPB6, B9D1, PLEKHM2, DNAAF11, OR52H1, OPRM1, DONSON, XKR3, PFKM, SLCO2B1, RNF125, LGALS2, FAM171B, FYB2, C20orf204, GLT1D1, DHRS4, NEIL2, TBC1D20, DIRAS3, SPEF2, ADGRE3,
CATIP, FATE1, CFAP47, CATSPERQ, RIOX2, EXTL2, BMP3, TNFSF15, NPR3, GPSM3, SELENOS, FMO1, RAB41, SERPINA10, NAA11, PDCD1LG2, TGM2, KCNK15, DBX2, ZNF311, PCDHAC2, SLC6A19, PREPL, RERGL, LY6K,
SLC51B, SLX1A, ARFGAP1, TRPV6, PCSK4, SCIN, CDCP2, SLC28A2, TNFRSF19, FZR1, SOX18, PCDHB6, GREM1, SIRPG, MAEA, ARHGEF9, RHOT1, TNFRSF6B, SPINT2, PRELP, BCL2A1, ZNF441, LY6G6C, RASL12, CNGA1,
CSMD3, TTYH2, LMNTD2, RGPD3, PABPC5, RXFP2, CNTN6, PAX9, OAS1, PIK3C2G, OGN, CCN4, BRICD5, PTPN7, GBX2, PAGE4, FGF9, RSPO3, GCM2, GPRASP3, KLF2, TAPBP, ASPA, UGT2A1, TNFRSF11B,
C1orf105, ANAPC16, ACSL5, SNAP91, NTN5, MUSK, RHOJ, TSKS, LMCD1, REC114, PCDHGB4, MRPL37, VSX2, NGFR, DHCR24, WDR11, TRIM74, MYOC, EAPP, SPMIP3, TMIGD3, MAD2L2, DRC5, RPL22, CAGE1,
WDR93, GCKR, SRBD1, LHX2, PROB1, LY96, CPNE5, ZBTB44, YWHAQ, PGLYRP1, FGF10, SMIM23, SLC2A8, SRGAP1, SPRN, NGB, CRHBP, OR2L2, TMPRSS15, CDHR4, CSTL1, CARNMT1, CNOT12, NTAQ1, LRRC61,
TMEM45B, SAMD15, GNLY, FIMP1, MUC5B, NMRK2, SLC38A8, OR13A1, GPR101, AMOT, DAPL1, KIAA1755, PRR18, SPMIP10, KCNK3, FKBP4, RS1, ALDH2, KCNA5, GARIN5B, CHRNA10, TRNAU1AP, HSD3B7, NYAP2, STRIP2,
NUTM2D, GLRX3, SLC2A2, DLX4, TXNRD2, RRAD, PCDHA10, NDUFB8, LRRC32, SLC22A1, CER1, VSTM2B, TALDO1, GYS2, SPAAR, CLMB, OR52E8, CALCA, CHP2, ZNF835, CHMP4A, A3GALT2, KLHL1, ITGB3, OLIG2,
PRR35, PTPN22, POU4F1, CDHR5, SERPINA11, TOMM20L, KLF4, STARD3NL, MCIDAS, KLHL35, GPR27, CARD18, SLC25A1, EHMT2, TDRD6, FNDC1, LILRB3, LOC124905976, CDH5, TBXA2R, CTXND1, C19orf38, CPB2, CCL26, APLNR,
THRSP, KAT6B, UBASH3B, XBP1, SPACA3

Silenced gene: BAIAP2L1
